Gene list: MNDA
Species: Homo sapiens
Database: Harmonizome dataset LINCS L1000 CMAP CRISPR Knockout Consensus Signatures
Description: myeloid cell nuclear differentiation antigen. The myeloid cell nuclear differentiation antigen (MNDA) is detected only in nuclei of cells of the granulocyte-monocyte lineage. A 200-amino acid region of human MNDA is strikingly similar to a region in the proteins encoded by a family of interferon-inducible mouse genes, designated Ifi-201, Ifi-202, and Ifi-203, that are not regulated in a cell- or tissue-specific fashion. The 1.8-kb MNDA mRNA, which contains an interferon-stimulated response element in the 5-prime untranslated region, was significantly upregulated in human monocytes exposed to interferon alpha. MNDA is located within 2,200 kb of FCER1A, APCS, CRP, and SPTA1. In its pattern of expression and/or regulation, MNDA resembles IFI16, suggesting that these genes participate in blood cell-specific responses to interferons. [provided by RefSeq, Jul 2008] (NCBI Entrez Gene Database, 4332)
Link: https://ncbi.nlm.nih.gov/gene/4332
Set type: gene perturbation
Association: gene-gene associations by differential expression of gene A following perturbation of gene B
Measurement: gene expression by L1000 assay

Increased expression (250):
OLFM4 MMP12 CHEK2 RARRES1 TSPAN7 NTS CXCL5 CTSZ TFF1 STEAP1 TCN1 CDCA4 CSGALNACT1 LXN IGFBP5 HBB WDR7 GALNT12 HS2ST1 SLC4A4 CLCA1 PRKCA CEACAM7 BRCA1 PRAME
AKAP7 LMNB1 ALDH1A2 ABCG2 CD320 CYP1B1 TNC PRKACB KRT13 DEPTOR SORBS1 ANPEP PI3 ZDHHC6 REG1B AKR1B10 SLC6A8 CHST2 GCLC SRC REG1A HEPH GALC NID2 CD38
S100P FECH CLCA4 PRUNE2 FCGBP GPA33 NUDT11 MAOA POU4F1 TFF3 CA2 HOXB7 DLD PCP4 SERINC5 PTPRZ1 CNN1 PLN XPO7 GET1 ANXA1 PRKDC CD40 GRIA2 NEK2
CXCL1 CDH17 HMGB1 CXCL8 PLP1 SERPINB9 TPM2 PTBP2 FA2H S100A8 NRCAM TMEM158 GPX2 TMEM38B LTF ACSM3 SERPINE2 PLSCR4 NOTCH3 PDZRN3 MAP3K5 TBC1D31 PIR EDNRB NCAM1
SNCA ARHGAP32 AOC1 SRGN PBLD GCA CXCL12 NELL2 TGM2 LEFTY1 SATB2 HSD11B1 LAMA4 MUC2 SLC7A1 COL5A2 KIFAP3 YWHAH SRPX ZNF532 CD177 DEFA5 PDE4D LUC7L3 SELENBP1
KRT6A SLC3A1 FADS1 PARM1 APOO HCRT ALDH5A1 CD200 LRP4 STON1 PDZRN4 FAR2 DLGAP5 HOXC6 GPRASP1 MAGEA3 ADAMDEC1 HSPG2 LEF1 DMXL1 THSD7A MAN1A1 IL2RG SETBP1 DES
VCAM1 DUOX2 MAT2A FAM171A1 TM4SF20 COL6A3 MAP2K6 FHL1 XK PCSK1 MAF SKIC8 MUC5B PDSS1 TUBB6 CHIT1 S100B NEO1 SCRG1 CCL4 LGALS4 NR2F1 DEFA6 SSBP2 B4GALT6
PLAT UGT2B17 TPD52L1 BMP4 FABP1 TNFSF13B GPM6B SUB1 FGFR3 NUSAP1 ZG16 MDFIC LRRC8B PDLIM4 CEACAM5 AMD1 NDRG1 EPHX2 PSD3 HNRNPA0 CXCL6 NDC80 VAMP1 SACS MMUT
DCHS1 SLC16A1 GUCA2A GLOD4 NCAPD3 LCN2 SERPINB3 TTC19 PPARG LPAR6 LMOD1 NAP1L3 NRN1 SI ZFP36L2 GABRE HIBCH MMP1 NR3C2 ACP3 MYH11 DHRS11 HSPA13 PFKP CALML4
KIF15 TTC3 MACIR TMEM47 DLEU1 DSCC1 PRDX2 TMX4 ID4 CSTF2T PLD1 PCYOX1L NEFH TPK1 ITGA8 CHGB ATP10B TAF15 LRRC19 IL33 IL27RA G0S2 CCL18 KRT15 UAP1

Decreased expression (250):
PEG10, ISG15, KRT23, TNFSF10, STXBP2, SCGB2A1, IFI27, GNAS, SCGB2A2, SPRED2, DNAJA3, PLK2, PRSS8, SERPINA5, KRT7, ALDH7A1, IFIT1, TEX10, PLAAT3, RFTN1, SCGB1D2, ALB, KRT18, AMIGO2, STC2,
MBL2, CHAC1, IER5, KLK5, CLU, ZNF91, FOLR1, COG7, SLC38A1, RAB11FIP1, POLR2D, EPCAM, MT1E, LYPD1, IFI44L, ARHGAP29, TNFRSF12A, IFI6, TUFT1, SIX1, BST2, CADM1, LBH, VTCN1, PXDC1,
FASN, ENPP1, ANXA3, TBC1D8, CYP4B1, CRK, PDGFC, BIK, MX1, AMOTL2, TNNT1, AMDHD2, DHRS2, FIS1, NFATC3, RGS16, LAPTM4B, WWC1, AZGP1, IFIT3, OXTR, LIMCH1, SGCE, MXRA7, NEDD9,
NPIPB3, PLPP2, PPL, CFB, SLC34A2, HMOX1, ZKSCAN1, IRF7, CD55, DSP, PDZD2, FTH1, COL9A2, S100A4, DYNLL1, TIMM22, PROM1, WASL, TXLNA, STK39, BFAR, INHBB, RNASE1, PEG3, COL10A1,
RYBP, TNNC1, CXCL10, CHKA, MSLN, SPINK2, TIMP1, PCSK6, MVP, PGC, ACTN4, ASPN, APOA2, CGA, NUP210, KMT5B, ELF4, SLC5A6, SETD5, SPRY4, SQSTM1, CRIP1, DKK1, IL6R, KRT8,
CLDN3, NCOA3, IFIT2, FGG, TIMP3, UQCR11, CDC34, ASXL2, ITGBL1, SOWAHC, RHOD, EFHD1, GPX1, PIP, RRAGA, DDIT3, GALNT6, SERPINB8, ANO1, MNAT1, THBS1, NXN, ADAM9, TFAP2C, BCL2L1,
CLDN4, ATG101, OASL, BCAS4, RSAD2, PLXNB2, PTN, PRKCZ, HSPA6, AHSG, CX3CR1, RASSF2, MYO6, IL32, SYNGR3, CX3CL1, CLEC3B, LRRC15, NVL, CTTN, RIGI, ABAT, SYT17, BAIAP2, PSD4,
ZYX, OAS1, AUTS2, USP13, ZDHHC11, MX2, NCF1C, AKIRIN1, NDE1, TMT1A, ZBTB38, TNFRSF10B, RPS27L, LMO2, CCND1, STK10, THBS4, H2BC12, CALML5, ATP6V1G1, CDK18, RRAGC, PPP1CA, PPP1R15A, ARPC1B,
TBCC, TICAM1, CEBPA, APOA1, AREG, RTN2, ZNHIT1, MLPH, MECOM, ELF5, ZMAT3, ZNF593, ORM1, RAB17, TWF2, PERP, IGF2BP3, GPRC5A, RC3H2, PTK2, MUC16, SLPI, CYP1A1, ANXA9, C1orf56,
COL2A1, KIAA0319L, GUSBP3, ELK3, CBX4, TM4SF1, MXD4, PENK, PHACTR2, POLDIP2, RRAS2, AQP5, PHLDA1, GUK1, SDC4, LRPAP1, ASS1, OSER1, PLIN2, ADGRF5, CXCL14, POR, AIP, TESC, WDR45B
